Organism: Homo sapiens
Source: Enrichr library LINCS L1000 Chem Pert Consensus Sigs
Set type: genes differentially expressed after treatment with a drug or compound
Resource: https://maayanlab.cloud/sigcom-lincs/#/Download

Up-regulated or higher (243):
ABHD17A, ACKR1, ACKR3, ACTC1, ADAMTS1, ADGRG2, ADIRF, ADRA2A, AIM2, AKR1C1, AKR1C2, AKR7A2, AKR7A3, AKT1, ANPEP, ANXA11, AP2A2, APOD, ARPC1B, ARPP19, ASNS, ATMIN, BAG5, BASP1, BIRC3,
BPIFA1, CALCA, CAPN2, CAPNS1, CBS, CCL19, CCL5, CCNB1, CD55, CD93, CDK6, CEMIP2, CERK, CFB, CFD, CFH, CGA, CHCHD3, CKB, CLEC3B, CLU, COL14A1, COL6A3, COQ2, CP,
CPS1, CRABP2, CRIP1, CRIP2, CRLF1, CSRP2, CST6, CSTA, CXCL1, CXCL13, CYB561, CYB5R2, CYP1B1, DACH1, DCLK1, DCPS, DDX3Y, DGKZ, DHX29, DKK1, DKK2, DLD, DNAJA3, DPYSL3, DSP,
EGR1, EIF1AY, ELF3, EML3, ENG, EPHA3, ETNK1, ETS2, FAM3C, FBP1, FBXO21, FGA, FGG, FIS1, FLT3, G6PD, GABRP, GNAL, GNG11, GPATCH8, GTPBP8, GZMA, GZMB, GZMH, HEBP1,
HMGCS2, HMGN3, HNRNPD, HSD11B1, HSPB8, HTATIP2, IDO1, IFITM2, IGFBP2, IGFBP6, IL6ST, IL7R, IMPA2, ITGBL1, JADE1, KDM5D, KLHDC2, KLRF1, KMO, KRT18, KRT81, KYNU, LAPTM4B, LEPR, LTBP3,
LY75, MAP7, MDFIC, MET, MID1, MOCOS, MPRIP, MT1X, MTREX, NAV2, NCOA2, NELL2, NES, NETO2, NID1, NKG7, NNMT, NOTCH2, NR2F6, NR3C1, NRN1, NTS, OLFM4, OLFML2A, OPN3,
P2RY14, PAEP, PAPSS1, PBX1, PCOLCE, PCP4, PDGFD, PGGHG, PHACTR2, PLA1A, PLPP1, PLPP2, PLXND1, PMP22, POLR2I, PPL, PPP2R5A, PRAME, PRF1, PRSS8, PTGDS, PTGES, PTGS2, PTP4A2, PUF60,
RASIP1, RBPMS, RNH1, RPS4Y1, RPS6KA2, SASH1, SELENBP1, SEMA4A, SEMA4C, SERPINB9, SERPINE2, SERPING1, SETBP1, SFRP1, SIGIRR, SLC27A2, SLC30A1, SLC38A1, SLC67A1, SLC75A1, SLCO2A1, SMPDL3A, SORBS2, SORD, SOX11,
SP2, SRD5A1, STAG1, STC1, STRA6, STUB1, STX6, SUPV3L1, SYT1, SYT17, TARP, TATDN2, TAX1BP3, TBC1D8, TFF3, TFPI2, TGFBI, TGM2, THSD7A, TICAM1, TLR4, TMEM176A, TMEM176B, TMPRSS3, TPST2,
TRIP6, TSC22D1, TSPAN13, TSPAN4, TYMP, UBE2S, UGT2B28, USP9Y, VAMP5, VOPP1, WDTC1, WFDC2, YME1L1, ZBTB20, ZMIZ2, ZNF467, ZNF586, ZYX

Down-regulated or lower (244):
ANXA3, CD164, PLEKHO1, GHR, SCG2, CTSS, AHCY, DSC3, EPB41L1, NEK7, EDNRA, VSNL1, SQLE, ITM2C, GPR161, CDH11, CHI3L2, TRIB2, NUTF2, EVI2A, PLAU, CTNNB1, EIF1AX, KRT6A, COL10A1,
COLEC12, TOPORS, LRRN3, RAB27A, COQ8A, BHLHE41, BCAS1, TCEAL2, RPS8, DKK3, SHCBP1, SCGB2A1, SIK1, KRT16, MAN2A1, FHL1, BCL11A, IQGAP2, ZEB1, GAP43, ITGA4, CANX, LOX, PCYOX1, ITGB4,
CTSE, PCSK1N, MAGED2, STAR, MECOM, DLK1, STT3A, PGK1, THBS1, ZNF432, IFRD2, NKX2-2, MAP9, KRT20, TCEAL9, LGR5, SGCB, TXNIP, CAP2, CSF1, FERMT1, CCKBR, TOMM22, CAPN9, HACD3,
GLTP, RPS25, ABCC4, TREM2, SLC38A2, LGALS4, CNIH3, SLCO2B1, HSPA8, ANO1, RBMS1, CASK, BCHE, ATP6V1G1, UROD, G0S2, CD74, SOX9, TESC, COG2, SCD, CYTL1, NPM1, MAGEH1, ENC1,
PUDP, WASHC5, PITX1, IFI6, ME2, DNAJC6, MSR1, CCNG1, RASSF2, TMEM14B, RBP1, MRPS16, GMDS, COL7A1, SERPINH1, SRGN, IGLL1, SERPINA3, SLC23A2, PDZD2, SAMD4A, SPARCL1, MRPL19, LIPG, SERPINB5,
PPIF, RAB38, COCH, PIP5K1B, CDKN1A, FA2H, RPL36, MYBPC1, PROS1, SEC62, ZNF195, JAG1, COL11A1, SKI, PI3, TFF2, CALR, DYRK4, HBEGF, TNFSF10, AK4, PRUNE2, EIF5A, PEG3, SELENOP,
FILIP1L, YPEL5, ACAT2, EZR, RBBP4, GJA1, NFAT5, PLLP, TMBIM1, S100A7, HSP90AA1, NINJ2, SDC2, PMP2, CNPY3, KDM6A, NQO1, TMED3, RFNG, NEU1, WLS, IGBP1, SMC1A, CALB2, DMD,
ALDH5A1, ABLIM1, NT5E, NUSAP1, PGF, RPL14, GNAS, GABRB1, SLC31A2, CEBPA, PKP1, FOSL2, HSPD1, ASPN, ITGA6, ZNF395, ALDH18A1, GNL3, EPB41L2, MMP11, RRP8, PSMB3, LIMA1, EFNB2, BCL2A1,
ATP11B, CTNND1, SLC35E1, SYNJ2, TIMM9, ATP6V1D, EPHA4, ENO2, HK2, FCGBP, CFAP298, WT1, RGCC, ALOX5, GPC3, RBM5, LYZ, SORL1, PIGH, MRC2, QPRT, SLN, CNN3, DDX3X, CD9,
TUT4, SLC39A14, GOLGA2, LY6H, LRRC1, COL4A5, TNPO2, RGS4, AFP, MYH10, CA2, ACP6, SLC2A10, GPX7, NFKBIB, OAS3, PTPRN2, EPYC, CDC42

Set: Cloperastine
